Gene set: Azithromycin (hydrate)_NCI-H1573
Species: Homo sapiens
Database: Harmonizome dataset Tahoe Therapeutics Tahoe 100M Perturbation Atlas
Description: Azithromycin (hydrate) perturbation in NCI-H1573 cell line (Tahoe Therapeutics)
Set type: drug perturbation
Association: gene-drug perturbation associations by differential expression of gene following drug perturbation
Measurement: gene expression by RNA-seq

Increased expression (100):
HSP90AA1 SLTM ELL2 NSUN6 HOMER1 STC1 ITGA2 DSCAM SEMA3C PITPNC1 ARIH1 TNFAIP8 INTS6 CXCL8 GRAMD1B VMP1 AREG NR3C1 CEMIP HIVEP2 HSP90AB1 KYNU FNDC3A PM20D1 ZSWIM6
MAP7 SIK3 BMP6 ATP2B1 TOP1 EXT1 NEDD4L ATP1B3 SRGAP1 MCTP1 CES1 PRRC2C BNIP3L MBNL1 RPS2 MKI67 CAPZA2 NR4A3 BPTF SPAG9 HERC4 SON RAD51B JMJD1C BCAR3
WWOX EIF2AK2 NFKB1 SYAP1 CPE KMT2E MT2A TTC17 NFAT5 RPS6 VEGFC NAP1L1 UBR1 ATF6 CHD1 PABPC1 GBE1 GPHN MCL1 OXSR1 PNN NTSR1 HMGA2 HSPD1 SMYD3
DTNA PDE4D TASOR2 CALM1 BRD2 HNRNPM RALGAPA1 IRS2 IMMP2L PPP4R2 SIPA1L1 EIF5B EPAS1 AGO3 NRDC STAT3 AKAP12 BABAM2 EXOC6B ERN1 KTN1 YBX3 ZC3H12B LRP12 DOCK5

Decreased expression (100):
ERO1A TMSB10 GAPDH EGFR PTPRM ASPH UBC CAV1 LAMC2 ANXA2 AHNAK LDHA LOC112694756 SEMA4B HSPA5 CEACAM6 ENO1 TXNRD1 PKM ZMYND8 THSD4 NDRG1 PGK1 HDLBP KRT8
KRT18 LMO7 H1-0 CD55 TPT1 RPS27A GNPDA1 FAM13A TMEM165 ACTG1 PTMA CEACAM5 ITGB1 SHANK2 AKR1C1 MYL12A S100A10 GPRC5A FLNB P4HA1 RPL35A RAB27B KDM3A FTH1 PLEC
KRT7 PTPRJ SOD2 CYP24A1 S100A6 BIRC6 HSP90B1 ARHGAP32 SEC31A BRWD1 OGA BRWD3 TNS3 TAS2R14 P4HB CAMTA1 AHNAK2 SCD FHIP1A RBPJ RPS24 SCEL MYOF LPP YWHAZ
TPD52 WDR45B SDC4 AMOTL1 CELSR1 MGAT4C KANSL1 ARRDC3 TPM4 FLNA LAMB3 ATP1B1 GRB10 PPP2R2C SREBF2 HOOK2 FRYL FTL CTNND1 CALR RAB1A GM2A TMTC2 PDE8A AGR2
